# CPC006 SW480 6H-BRD-K57080016-80.0

Organism: Homo sapiens
Source: Enrichr library LINCS L1000 Chem Pert
Set type: genes differentially expressed after treatment with a drug or compound
Resource: https://clue.io/

Up-regulated or higher (61):
AAGAB, ABHD6, ACO2, ADH5, ARIH1, ATAD2, C11orf71, CALCRL, CBLL1, CCDC25, CFTR, CGA, CLCNKB, COCH, COL4A3, COX7A2, COX7B, CUL9, CYP2A7, DEFB1, DNM1L, DSP, EHD2, ELK4, EPB41L1,
EPS15, FGA, GNAI2, HDC, HTR3A, IDUA, IL13RA1, IL16, INSL3, ITGBL1, JAG2, KBTBD11, KLHL26, KLHL9, KLK13, LMO4, MELK, NPAS2, NPRL3, NR3C1, NR3C2, NUP93, OGT, OXA1L, PIGF,
PKP3, PNP, PPID, PRCP, PTPN13, RANBP9, SHTN1, SLC19A4P, TLR4, TRIM13, XPNPEP2

Down-regulated or lower (80):
- CEP85 (centrosomal protein 85)
- FAM149B1 (family with sequence similarity 149 member B1)
- PPIL2 (peptidylprolyl isomerase like 2)
- PAK4 (p21 (RAC1) activated kinase 4)
- GBX2 (gastrulation brain homeobox 2)
- CARMIL1 (capping protein regulator and myosin 1 linker 1)
- PSMG1 (proteasome assembly chaperone 1)
- GDNF (glial cell derived neurotrophic factor)
- LINC01565 (long independently transcribed non-coding RNA 1565)
- PTPRC (protein tyrosine phosphatase receptor type C)
- HEATR1 (HEAT repeat containing 1)
- EFNB2 (ephrin B2)
- HLA-DMA (major histocompatibility complex, class II, DM alpha)
- FKBP4 (FKBP prolyl isomerase 4)
- IER3 (immediate early response 3)
- EML3 (EMAP like 3)
- ASAP3 (ArfGAP with SH3 domain, ankyrin repeat and PH domain 3)
- FAM153A (family with sequence similarity 153 member A)
- SUV39H1 (SUV39H1 histone lysine methyltransferase)
- FKBP8 (FKBP prolyl isomerase 8)
- CPNE6 (copine 6)
- CALU (calumenin)
- ABHD2 (abhydrolase domain containing 2, acylglycerol lipase)
- CCR9 (C-C motif chemokine receptor 9)
- CD84 (CD84 molecule)
- ARHGAP25 (Rho GTPase activating protein 25)
- DLEC1 (DLEC1 cilia and flagella associated protein)
- APIP (APAF1 interacting protein)
- BHLHE40 (basic helix-loop-helix family member e40)
- GYPA (glycophorin A (MNS blood group))
- CCDC30 (coiled-coil domain containing 30)
- EIF4E2 (eukaryotic translation initiation factor 4E family member 2)
- BAZ2A (bromodomain adjacent to zinc finger domain 2A)
- BNC2 (basonuclin zinc finger protein 2)
- HDAC6 (histone deacetylase 6)
- CTRB2 (chymotrypsinogen B2)
- TOR1A (torsin family 1 member A)
- AGRN (agrin)
- ABLIM1 (actin binding LIM protein 1)
- ACAA2 (acetyl-CoA acyltransferase 2)
- GTF3C2 (general transcription factor IIIC subunit 2)
- GDI2 (GDP dissociation inhibitor 2)
- CHRNB1 (cholinergic receptor nicotinic beta 1 subunit)
- VGLL4 (vestigial like family member 4)
- DDX31 (DEAD-box helicase 31)
- NIPSNAP1 (nipsnap homolog 1)
- GYG2 (glycogenin 2)
- ACSBG1 (acyl-CoA synthetase bubblegum family member 1)
- CA4 (carbonic anhydrase 4)
- SH3BP5 (SH3 domain binding protein 5)
- AURKAIP1 (aurora kinase A interacting protein 1)
- ACSL5 (acyl-CoA synthetase long chain family member 5)
- DHRS2 (dehydrogenase/reductase 2)
- ADAMTS7 (ADAM metallopeptidase with thrombospondin type 1 motif 7)
- CD207 (CD207 molecule)
- SLC22A1 (solute carrier family 22 member 1)
- ACTG1 (actin gamma 1)
- ASIC2 (acid sensing ion channel subunit 2)
- IL1R1 (interleukin 1 receptor type 1)
- CYP3A43 (cytochrome P450 family 3 subfamily A member 43)
- FKBP14 (FKBP prolyl isomerase 14)
- ERBB3 (erb-b2 receptor tyrosine kinase 3)
- AQP1 (aquaporin 1 (Colton blood group))
- SMNDC1 (survival motor neuron domain containing 1)
- ATG9A (autophagy related 9A)
- EPHX2 (epoxide hydrolase 2)
- CIRBP (cold inducible RNA binding protein)
- BLTP1 (bridge-like lipid transfer protein family member 1)
- COPZ1 (coat protein complex I subunit zeta 1)
- CIB2 (calcium and integrin binding family member 2)
- EPB41L1 (erythrocyte membrane protein band 4.1 like 1)
- RFPL2 (ret finger protein like 2)
- GMDS (GDP-mannose 4,6-dehydratase)
- ARMC9 (armadillo repeat containing 9)
- AMACR (alpha-methylacyl-CoA racemase)
- PIK3R3 (phosphoinositide-3-kinase regulatory subunit 3)
- KAT2B (lysine acetyltransferase 2B)
- CAST (calpastatin)
- GTSE1 (G2 and S-phase expressed 1)
- NUDT21 (nudix hydrolase 21)
